# CPC002 VCAP 6H-vorinostat-10.0

Organism: Homo sapiens
Source: Enrichr library LINCS L1000 Chem Pert
Set type: genes differentially expressed after treatment with a drug or compound
Resource: https://clue.io/

Up-regulated or higher (95):
- IL1R1 (interleukin 1 receptor type 1)
- NFIB (nuclear factor I B)
- ATXN2L (ataxin 2 like)
- TMEM97 (transmembrane protein 97)
- CDO1 (cysteine dioxygenase type 1)
- CA5BP1 (carbonic anhydrase 5B pseudogene 1)
- C1QB (complement C1q B chain)
- A4GALT (alpha 1,4-galactosyltransferase (P1PK blood group))
- AKAP17A (A-kinase anchoring protein 17A)
- CACNA1I (calcium voltage-gated channel subunit alpha1 I)
- KANSL2 (KAT8 regulatory NSL complex subunit 2)
- CCDC59 (coiled-coil domain containing 59)
- MAP3K4 (mitogen-activated protein kinase kinase kinase 4)
- CXCL3 (C-X-C motif chemokine ligand 3)
- ALOX5AP (arachidonate 5-lipoxygenase activating protein)
- GNAI3 (G protein subunit alpha i3)
- CAPN10 (calpain 10)
- PAGR1 (PAXIP1 associated glutamate rich protein 1)
- ADAM17 (ADAM metallopeptidase domain 17)
- ZNF586 (zinc finger protein 586)
- ARID1A (AT-rich interaction domain 1A)
- HNF4G (hepatocyte nuclear factor 4 gamma)
- ADH5 (alcohol dehydrogenase 5 (class III), chi polypeptide)
- C1QA (complement C1q A chain)
- CCT8 (chaperonin containing TCP1 subunit 8)
- PLS1 (plastin 1)
- MELK (maternal embryonic leucine zipper kinase)
- ADAR (adenosine deaminase RNA specific)
- DHRS12 (dehydrogenase/reductase 12)
- ARL4C (ARF like GTPase 4C)
- CYP51A1 (cytochrome P450 family 51 subfamily A member 1)
- CCDC144A (coiled-coil domain containing 144A)
- KCTD14 (potassium channel tetramerization domain containing 14)
- STUM (stum, mechanosensory transduction mediator homolog)
- DICER1 (dicer 1, ribonuclease III)
- GADD45A (growth arrest and DNA damage inducible alpha)
- ALMS1 (ALMS1 centrosome and basal body associated protein)
- RASA1 (RAS p21 protein activator 1)
- C1orf35 (chromosome 1 open reading frame 35)
- HSPH1 (heat shock protein family H (Hsp110) member 1)
- CCT6A (chaperonin containing TCP1 subunit 6A)
- PRCP (prolylcarboxypeptidase)
- C11orf71 (chromosome 11 open reading frame 71)
- APOE (apolipoprotein E)
- AHCYL2 (adenosylhomocysteinase like 2)
- ANKRA2 (ankyrin repeat family A member 2)
- AKAP9 (A-kinase anchoring protein 9)
- TLE6 (TLE family member 6, subcortical maternal complex member)
- APIP (APAF1 interacting protein)
- EPHA3 (EPH receptor A3)
- AURKA (aurora kinase A)
- TMEM223 (transmembrane protein 223)
- CLDN15 (claudin 15)
- ZNF329 (zinc finger protein 329)
- CACNA1D (calcium voltage-gated channel subunit alpha1 D)
- ARIH1 (ariadne RBR E3 ubiquitin protein ligase 1)
- CPNE6 (copine 6)
- CDK10 (cyclin dependent kinase 10)
- NOTCH1 (notch receptor 1)
- LEPR (leptin receptor)
- NFKBIA (NFKB inhibitor alpha)
- DNAH3 (dynein axonemal heavy chain 3)
- EPOR (erythropoietin receptor)
- SLC14A2 (solute carrier family 14 member 2)
- CCNA2 (cyclin A2)
- SERPINA6 (serpin family A member 6)
- GFAP (glial fibrillary acidic protein)
- AAGAB (alpha and gamma adaptin binding protein)
- TJP1 (tight junction protein 1)
- EPB41L1 (erythrocyte membrane protein band 4.1 like 1)
- EPCAM (epithelial cell adhesion molecule)
- APBA1 (amyloid beta precursor protein binding family A member 1)
- NEU2 (neuraminidase 2)
- AKR1C3 (aldo-keto reductase family 1 member C3)
- EPS8L1 (EPS8 signaling adaptor L1)
- ITGA8 (integrin subunit alpha 8)
- SRCAP (Snf2 related CREBBP activator protein)
- DCLK1 (doublecortin like kinase 1)
- SPAG7 (sperm associated antigen 7)
- LAP3 (leucine aminopeptidase 3)
- JMJD7 (jumonji domain containing 7)
- BABAM2 (BRISC and BRCA1 A complex member 2)
- GINS3 (GINS complex subunit 3)
- USP22 (ubiquitin specific peptidase 22)
- ERBB3 (erb-b2 receptor tyrosine kinase 3)
- NPAS1 (neuronal PAS domain protein 1)
- PLPBP (pyridoxal phosphate binding protein)
- PPIL2 (peptidylprolyl isomerase like 2)
- BMP10 (bone morphogenetic protein 10)
- PIN1P1 (peptidylprolyl cis/trans isomerase, NIMA-interacting 1 pseudogene 1)
- ABCC8 (ATP binding cassette subfamily C member 8)
- ASIC2 (acid sensing ion channel subunit 2)
- ALAS1 (5'-aminolevulinate synthase 1)
- CHMP6 (charged multivesicular body protein 6)
- BFSP2 (beaded filament structural protein 2)

Down-regulated or lower (91):
ARAP2, TRAPPC6A, BAZ2A, PGRMC1, EED, GPR161, CRLF2, METRN, CHD3, APC2, APRT, DNAJC4, ELK4, RFX5, CCN1, HLA-DMA, HCK, AKT1, CADM4, FBXO11, ATP6V1E1, PIGB, CDKN2D, KCNJ13, AURKA,
DSP, CAMK2B, KCNJ14, PUM2, PRR15L, NOSIP, GUF1, BAD, CYP2A7P1, C2CD2, GAPDH, LYRM1, HILPDA, ARL3, ASPN, NR2C2, CYP1A1, CHRNA4, SHB, MYL9, CASP6, LINC01565, CUL9, CTNND1, DKK3,
SEC61A2, TIMM17B, PDE4DIP, HMG20B, RACK1, HRC, SNTB2, CDC42, SMNDC1, OXCT1, PMM2, CAMK2G, CSPG5, ARHGAP25, NUP210, TUBB6, COL8A1, CASP3, ASGR1, APOBEC1, DMAC2L, DEGS1, AOX1, TPD52L2, SPTAN1,
DUX1, SCAND1, AKR1C1, NUP93, RBM48, AUP1, GGCX, CROCC, MAPKAPK2, P3H2, DHRS2, BRD3OS, CDHR1, ACSL5, EIF3G, DPH5
